# S-Adenosyl-L-methionine (disulfate tosylate)_SW48

Organism: Homo sapiens
Source: Harmonizome dataset Tahoe Therapeutics Tahoe 100M Perturbation Atlas
Set type: drug perturbation
Association: gene-drug perturbation associations by differential expression of gene following drug perturbation
Measurement: gene expression by RNA-seq

S-Adenosyl-L-methionine (disulfate tosylate) perturbation in SW48 cell line (Tahoe Therapeutics)

Increased expression (100):
- HMGA2 (high mobility group AT-hook 2)
- TPT1 (tumor protein, translationally-controlled 1)
- IMMP2L (inner mitochondrial membrane peptidase subunit 2)
- KLF5 (KLF transcription factor 5)
- HSPA8 (heat shock protein family A (Hsp70) member 8)
- HNRNPA2B1 (heterogeneous nuclear ribonucleoprotein A2/B1)
- VCL (vinculin)
- ITGB1 (integrin subunit beta 1)
- ITGA2 (integrin subunit alpha 2)
- LAMB3 (laminin subunit beta 3)
- DOCK5 (dedicator of cytokinesis 5)
- ACTG1 (actin gamma 1)
- DOCK1 (dedicator of cytokinesis 1)
- SIPA1L1 (signal induced proliferation associated 1 like 1)
- FLOT1 (flotillin 1)
- NTSR1 (neurotensin receptor 1)
- DCBLD2 (discoidin, CUB and LCCL domain containing 2)
- RPS27A (ribosomal protein S27a)
- HNRNPH1 (heterogeneous nuclear ribonucleoprotein H1)
- EXT1 (exostosin glycosyltransferase 1)
- LAMC2 (laminin subunit gamma 2)
- CDK13 (cyclin dependent kinase 13)
- KLC1 (kinesin light chain 1)
- EIF4G3 (eukaryotic translation initiation factor 4 gamma 3)
- RABGEF1 (RAB guanine nucleotide exchange factor 1)
- FERMT1 (FERM domain containing kindlin 1)
- ABR (ABR activator of RhoGEF and GTPase)
- CCSER1 (coiled-coil serine rich protein 1)
- RPL13A (ribosomal protein L13a)
- FRMD8 (FERM domain containing 8)
- MYO1D (myosin ID)
- SEPTIN9 (septin 9)
- TTC3 (tetratricopeptide repeat domain 3)
- PPP3CA (protein phosphatase 3 catalytic subunit alpha)
- LGALS12 (galectin 12)
- RPS29 (ribosomal protein S29)
- MYO5B (myosin VB)
- RPS25 (ribosomal protein S25)
- RPS23 (ribosomal protein S23)
- SPTAN1 (spectrin alpha, non-erythrocytic 1)
- ANKLE2 (ankyrin repeat and LEM domain containing 2)
- PLEC (plectin)
- EEF1B2 (eukaryotic translation elongation factor 1 beta 2)
- HDAC4 (histone deacetylase 4)
- TIAM2 (TIAM Rac1 associated GEF 2)
- PRRC2B (proline rich coiled-coil 2B)
- COMMD10 (COMM domain containing 10)
- ANKHD1 (ankyrin repeat and KH domain containing 1)
- SUPT5H (SPT5 homolog, DSIF elongation factor subunit)
- ATL2 (atlastin GTPase 2)
- STK4 (serine/threonine kinase 4)
- LPP (LIM domain containing preferred translocation partner in lipoma)
- SORL1 (sortilin related receptor 1)
- BICD1 (BICD cargo adaptor 1)
- CRK (CRK proto-oncogene, adaptor protein)
- RPL7A (ribosomal protein L7a)
- MYL6 (myosin light chain 6)
- LYST (lysosomal trafficking regulator)
- CUX1 (cut like homeobox 1)
- PMEPA1 (prostate transmembrane protein, androgen induced 1)
- DNAJA1 (DnaJ heat shock protein family (Hsp40) member A1)
- ARL15 (ARF like GTPase 15)
- GOLGB1 (golgin B1)
- PITPNC1 (phosphatidylinositol transfer protein cytoplasmic 1)
- EXOC6B (exocyst complex component 6B)
- ANKRD17 (ankyrin repeat domain 17)
- EFNB2 (ephrin B2)
- RPL38 (ribosomal protein L38)
- PMM2 (phosphomannomutase 2)
- SNED1 (sushi, nidogen and EGF like domains 1)
- INTS6 (integrator complex subunit 6)
- CDHR3 (cadherin related family member 3)
- GPATCH8 (G-patch domain containing 8)
- EXOC4 (exocyst complex component 4)
- FBXO34 (F-box protein 34)
- AHNAK (AHNAK nucleoprotein)
- VKORC1L1 (vitamin K epoxide reductase complex subunit 1L1)
- SLC5A3 (solute carrier family 5 member 3)
- CCNH (cyclin H)
- STAU2 (staufen double-stranded RNA binding protein 2)
- NSD3 (nuclear receptor binding SET domain protein 3)
- WTAP (WT1 associated protein)
- ATG7 (autophagy related 7)
- ZC3HAV1 (zinc finger CCCH-type containing, antiviral 1)
- S100A2 (S100 calcium binding protein A2)
- XPO7 (exportin 7)
- FBXL17 (F-box and leucine rich repeat protein 17)
- GNL3L (G protein nucleolar 3 like)
- SLC25A37 (solute carrier family 25 member 37)
- AATF (apoptosis antagonizing transcription factor)
- KLK6 (kallikrein related peptidase 6)
- HSP90B1 (heat shock protein 90 beta family member 1)
- SENP5 (SUMO specific peptidase 5)
- CFAP161 (cilia and flagella associated protein 161)
- AKAP13 (A-kinase anchoring protein 13)
- SAFB (scaffold attachment factor B)
- RPS24 (ribosomal protein S24)
- NAB1 (NGFI-A binding protein 1)
- FAF1 (Fas associated factor 1)
- PCBD2 (pterin-4 alpha-carbinolamine dehydratase 2)

Decreased expression (100):
CD36, AREG, PTMA, CD55, EGR1, P4HA1, SERPINB1, RPS6, ZFP36L1, TMSB10, HSP90AB1, MARK3, PHLDA1, GPRC5A, EZR, MGAT5, ANXA1, ESYT2, ERO1A, NDRG1, EEF2, HILPDA, OXR1, PABPC1, SLC2A1,
FOS, GAPDH, FOSL1, GARS1, TXNIP, BIRC3, GOLGA4, PPFIBP1, UBA6, COG5, ANXA2, RUNX2, RALGPS2, TAF1D, CLTC, RREB1, SREBF2, LRPPRC, FTH1, PPP2R2A, HSPD1, PCBP2, FAM3C, TXNRD1, HMGA1,
IGF2, KMT2C, KTN1, CD9, IARS1, KMT2E, RBPJ, GBE1, TEAD1, P4HB, ZNF292, NUP58, WAC, PDE4B, CENPF, LGALS3, MED13L, RBM25, SLMAP, FMNL2, HSP90AA1, LDHA, CTDSPL, BAMBI, NCOR1,
LOC102724023, CBX3, TAX1BP1, GNAT3, EMP1, CYP51A1, EEF1G, PERP, PTPN12, VMP1, ZFP36, USP3, SBF2, RAB6A, TOP1, RPS2, FHIP1A, NR4A2, KIAA0040, RNF145, KLK10, FAR1, BRWD1, PRRC2C, FAM120A
